Diammonium Glycyrrhizinate_BT-474
Homo sapiens, Harmonizome dataset Tahoe Therapeutics Tahoe 100M Perturbation Atlas

Diammonium Glycyrrhizinate perturbation in BT-474 cell line (Tahoe Therapeutics)

Set type: drug perturbation
Association: gene-drug perturbation associations by differential expression of gene following drug perturbation
Measurement: gene expression by RNA-seq

Increased expression (100):
- ZMYND8 (zinc finger MYND-type containing 8)
- CEP250 (centrosomal protein 250)
- CDK12 (cyclin dependent kinase 12)
- ACACA (acetyl-CoA carboxylase alpha)
- LPP (LIM domain containing preferred translocation partner in lipoma)
- THSD4 (thrombospondin type 1 domain containing 4)
- LASP1 (LIM and SH3 protein 1)
- AGAP1 (ArfGAP with GTPase domain, ankyrin repeat and PH domain 1)
- LUC7L3 (LUC7 like 3 pre-mRNA splicing factor)
- INTS6 (integrator complex subunit 6)
- CATSPERB (catsper channel auxiliary subunit beta)
- TRIO (trio Rho guanine nucleotide exchange factor)
- ITCH (itchy E3 ubiquitin protein ligase)
- SHANK2 (SH3 and multiple ankyrin repeat domains 2)
- NCOA3 (nuclear receptor coactivator 3)
- PTPRK (protein tyrosine phosphatase receptor type K)
- VCP (valosin containing protein)
- PPP6R3 (protein phosphatase 6 regulatory subunit 3)
- PRRC2B (proline rich coiled-coil 2B)
- PBX1 (PBX homeobox 1)
- HNRNPA2B1 (heterogeneous nuclear ribonucleoprotein A2/B1)
- PTK2 (protein tyrosine kinase 2)
- NEDD4L (NEDD4 like E3 ubiquitin protein ligase)
- LIMCH1 (LIM and calponin homology domains 1)
- TRPS1 (transcriptional repressor GATA binding 1)
- VMP1 (vacuole membrane protein 1)
- TBL1XR1 (TBL1X/Y related 1)
- ERBB2 (erb-b2 receptor tyrosine kinase 2)
- DENND1A (DENN domain containing 1A)
- LARGE1 (LARGE xylosyl- and glucuronyltransferase 1)
- SRCIN1 (SRC kinase signaling inhibitor 1)
- ACSS2 (acyl-CoA synthetase short chain family member 2)
- RBM47 (RNA binding motif protein 47)
- FBXL20 (F-box and leucine rich repeat protein 20)
- ARIH1 (ariadne RBR E3 ubiquitin protein ligase 1)
- EFNA5 (ephrin A5)
- TBC1D8 (TBC1 domain family member 8)
- ANKRD11 (ankyrin repeat domain 11)
- HNRNPU (heterogeneous nuclear ribonucleoprotein U)
- GRB10 (growth factor receptor bound protein 10)
- INPP4B (inositol polyphosphate-4-phosphatase type II B)
- ACTG1 (actin gamma 1)
- IGFBP5 (insulin like growth factor binding protein 5)
- MYH9 (myosin heavy chain 9)
- CBFA2T2 (CBFA2/RUNX1 partner transcriptional co-repressor 2)
- EHMT1 (euchromatic histone lysine methyltransferase 1)
- TRPC4AP (transient receptor potential cation channel subfamily C member 4 associated protein)
- MSI2 (musashi RNA binding protein 2)
- PTMA (prothymosin alpha)
- PARP14 (poly(ADP-ribose) polymerase family member 14)
- CTNNA1 (catenin alpha 1)
- GNB1 (G protein subunit beta 1)
- RPS6KB1 (ribosomal protein S6 kinase B1)
- PATJ (PATJ crumbs cell polarity complex component)
- UBR5 (ubiquitin protein ligase E3 component n-recognin 5)
- ZHX2 (zinc fingers and homeoboxes 2)
- CDK13 (cyclin dependent kinase 13)
- RIMS2 (regulating synaptic membrane exocytosis 2)
- SMYD3 (SET and MYND domain containing 3)
- IMMP2L (inner mitochondrial membrane peptidase subunit 2)
- PARD3 (par-3 family cell polarity regulator)
- DNAH14 (dynein axonemal heavy chain 14)
- DTNA (dystrobrevin alpha)
- PITPNC1 (phosphatidylinositol transfer protein cytoplasmic 1)
- UNC13B (unc-13 homolog B)
- SP100 (SP100 nuclear body protein)
- VCL (vinculin)
- ARID4B (AT-rich interaction domain 4B)
- SPTAN1 (spectrin alpha, non-erythrocytic 1)
- ANKRD17 (ankyrin repeat domain 17)
- RAD51B (RAD51 paralog B)
- UQCC1 (ubiquinol-cytochrome c reductase complex assembly factor 1)
- YAP1 (Yes1 associated transcriptional regulator)
- RAB7A (RAB7A, member RAS oncogene family)
- TNS3 (tensin 3)
- BAZ1A (bromodomain adjacent to zinc finger domain 1A)
- MCL1 (MCL1 apoptosis regulator, BCL2 family member)
- GMDS (GDP-mannose 4,6-dehydratase)
- HNRNPC (heterogeneous nuclear ribonucleoprotein C)
- AHNAK (AHNAK nucleoprotein)
- EXOC4 (exocyst complex component 4)
- STAU1 (staufen double-stranded RNA binding protein 1)
- SEMA4A (semaphorin 4A)
- RCOR1 (REST corepressor 1)
- CUX1 (cut like homeobox 1)
- ZSWIM6 (zinc finger SWIM-type containing 6)
- UBE2E2 (ubiquitin conjugating enzyme E2 E2)
- VAPB (VAMP associated protein B and C)
- IGF1R (insulin like growth factor 1 receptor)
- SAMD12 (sterile alpha motif domain containing 12)
- PDLIM5 (PDZ and LIM domain 5)
- TRAPPC9 (trafficking protein particle complex subunit 9)
- ENAH (ENAH actin regulator)
- TBL1X (transducin beta like 1 X-linked)
- PLEKHG4B (pleckstrin homology and RhoGEF domain containing G4B)
- NCOR2 (nuclear receptor corepressor 2)
- PRKCA (protein kinase C alpha)
- ZBTB20 (zinc finger and BTB domain containing 20)
- LARP4B (La ribonucleoprotein 4B)
- TMTC2 (transmembrane O-mannosyltransferase targeting cadherins 2)

Decreased expression (100):
FTH1, HSP90AA1, MT2A, RNF19A, CALM1, MDM2, UGCG, TMEM165, PABPC1, SERPINA3, NAMPT, TSC22D2, S100A8, RPS6KA3, AREG, PHLDB2, ITGA2, GPRC5A, LDHA, S100A14, ZFP36L1, CCNI, ELL2, HIF1A, PERP,
TXNRD1, KDM7A, VAV3, OSMR, NFKBIZ, B2M, HSP90AB1, ARL6IP1, KLF6, PIK3R3, MYL12B, BIRC3, TOP2A, TAX1BP1, CD46, DUSP6, SERINC3, WASL, S100A9, SDC4, CD55, CFB, SON, SERPINB4, TMC5,
S100A7, SPTSSA, TP53INP2, RTN4, ID1, SQOR, COXFA4, NUCKS1, RNASE1, MUC6, RPL18, FTL, UQCRB, ACTR2, TBK1, IDH2, GATA3, SEMA3C, MT1X, UBA6, ARL5B, PSMA7, SERPINB3, PTPN1, MAP1B,
YBX3, ANKRD12, DHX40, LYN, CDH15, NCOA7, CHMP2B, TMBIM6, GNB2, WARS1, PNRC1, KDELR1, HRNR, RACK1, ZFP36, LMAN1, ABHD17C, CSDE1, PNPLA8, TXNIP, TUBB4B, TC2N, KITLG, PDE4B, UBXN4
